Organism: Mus musculus
Source: Enrichr library RNAseq Automatic GEO Signatures Mouse
Set type: genes differentially expressed between conditions of a GEO RNA-seq study

Up-regulated or higher (250):
2300009A05Rik, 2610008E11Rik, Abhd17c, Acer2, Acot2, AI837181, Alpl, Angptl6, Arhgap5, Arhgef18, Arid4b, Asb13, Bag3, Bbc3, Bmyc, Btg1, Cacna1a, Cacnb3, Cbr1, Ccdc126, Cebpz, Chchd10, Cmtm6, Coq8a, Crebrf,
Creg1, Cul4b, Cxcr5, Cyp4f13, Dclre1c, Dennd6b, Dmxl1, Dnajb5, Dnajb9, Eef1b2, Ehd3, Eif1, Ep300, Fads6, Fam168a, Fbln1, Fmo1, Foxj2, Foxk1, Foxn2, Foxp1, Frat1, Gaa, Gabrr2, Gm10157,
Gm10163, Gm10275, GM10721, GM10800, Gm12191, Gm12918, Gm15427, Gm15501, Gm16378, Gm21811, Gm4149, Gm45105, Gm5511, Gm7331, Gm7536, Gm9843, Gpr132, Gpr183, Gpr83, Gtf3c3, H2ac18, Hbp1, Hipk2, Hmgn1, Hs6st1,
Hsd17b11, Hsdl1, Hsf2, Hyal1, Icam2, Ifnar2, Igf1r, Irf2bp2, Itch, Itga6, Itga7, Izumo1r, Kdm7a, Klc2, Klf7, Klhdc1, Kpnb1, Krt10, Kyat1, Lamp1, Lrrc8d, Luc7l2, Man1a2, Matk, Mdn1,
Mepce, Mgrn1, Mllt10, Mllt3, Mnt, Mrpl30, Mta1, Mtif2, Ncor2, Nfix, Ntrk3, Oasl1, Otud5, Pabpc1, Pafah1b1, Pard6g, Pde4d, Per1, Pgls, Phc1, Polr2a, Ppargc1b, Ppm1a, Ptp4a1, Pxk,
Rasd1, Rassf2, Rbm38, Retreg1, Rgs10, Rnf32, Rnf38, Rnf44, Rpl12, Rpl13, Rpl13a, Rpl17, Rpl18a, Rpl18a-ps1, Rpl19, Rpl21, Rpl22, Rpl23, Rpl23a, Rpl24, Rpl26, Rpl28, Rpl28-ps1, Rpl30, Rpl31,
Rpl31-ps8, Rpl32, Rpl35rt, Rpl36, Rpl36-ps12, Rpl36-ps3, Rpl37a, Rpl37rt, Rpl39, Rpl7, Rpl9, Rplp0, Rplp2, Rps10, Rps11, Rps12l1, Rps13, Rps13-ps1, Rps14, Rps15a, Rps17, Rps18, Rps19, Rps19-ps3, Rps20,
Rps21, Rps23, Rps23-ps1, Rps24, Rps25, Rps27, Rps27rt, Rps28, Rps29, Rps3, Rps3a2, Rps9, Selenow, Setd1b, Setd4, Setd7, Sgip1, Shld1, Skp1, Slc25a32, Slc30a9, Slc50a1, Smg7, Socs1, Son,
Ssh2, Syde2, Szt2, Tagap1, Tasor, TAZ, Tcea1-ps1, Tdrd3, Tgfbr3, Tgfbrap1, Thada, Them6, Timm21, Tlcd1, Tle3, Tmem131l, Tmem170, Tmem184c, Tmem268, Tpt1, Trav12d-3, Trav9-2, Trim56, Trit1, Uba52rt,
Ubald1, Ube3b, Ubqln2, Usp30, Usp53, Usp6nl, Wapl, Wdr26, Wdr31, Zc3h4, Zdhhc20, Zdhhc8, Zfas1, Zfp2, Zfp318, Zfp36l1, Zfp60, Zfp62, Zfp882, Zfp995, Zmat1, Zmym6, Zxda, Zyg11b, Zzz3

Down-regulated or lower (250):
2610318N02Rik, 2810025M15Rik, Acadl, Ccr9, Adam8, Adap1, Adgre5, Adgrg5, Ahnak, Anapc2, Anxa1, Anxa2, Anxa5, Anxa6, Apol7c, Arsb, Asf1b, Aspm, Atad5, Atf3, Rad54l, Aurkb, Bard1, Birc5, Brip1,
Bub1b, Ca5b, Ccl1, Ccn4, Ccna2, Ccnb1, Ccnb2, Ccnd3, Ccne1, Ccne2, Ccrl2, Cd226, Cd44, Cdc20, Cdc45, Cdca3, Cdca5, Cdca8, Cdk1, Cdkn3, Cenpa, Cenpe, Cenpk, Cep78, Chaf1a,
Chek1, Chst11, Chsy1, Cip2a, Cish, Ckap2, Cks1b, Cks2, Cldnd1, Clspn, Coro2a, Crmp1, Ctsw, Cxcl13, Cxcr6, Cybb, Cysltr1, Dalrd3, Depdc1a, Cit, Dhfr, Disc1, Dkkl1, Dlg2, Dscc1,
Dtl, Dusp2, Dut, E2f1, E2f8, Ebi3, Ehbp1l1, Eme1, Ercc6l, Ermn, Fancd2, Far1, Fcho2, Fen1, Fgl2, Fhl2, Ficd, Fuca2, Gas2l3, Gem, Gins2, Glipr2, Gm12669, Gm13237, Gm15387,
Gm42674, Gna15, Gzma, Gzmc, Gzmm, H1f5, H2ac4, H2ac8, H2az1, H4c4, Hdc, Hells, HIST1H2AP, Hmgb2, Hmgb3, Hmmr, Hps6, Hpse, Ifitm1, Ifitm2, Ifitm3, Ifitm6, Ifng, Il18r1, Il18rap,
Il1rl1, Ildr1, Itga2, Itgb1, Jaml, Kcnk5, Kctd12, Kdm8, Kif11, Kif15, Kif20b, Kif22, Klc3, Klra1, Klrb1c, Klrc1, Klrc2, Klrd1, Klre1, Klrk1, Knstrn, Lamc1, Lig1, Lilrb4a, Lilrb4b,
Lrr1, Ltb4r1, Ly6c2, Mad2l1, Map6, Mcm10, Mcm3, Mcm5, Mcm6, Mcm7, Misp3, Mki67, Mmp14, Mtch1, Myo1f, Nabp1, Ncapg, Ncf4, Nfkbiz, Nmt1, Npdc1, Nrp1, Nuf2, Nusap1, Orc6,
Paqr4, Pbk, Pclaf, Pf4, Ggt1, Pgm1, Plac8, Plk1, Pola1, Prdx4, Prim1, Prim2, Prr5l, Psmc3ip, Pxdc1, Racgap1, Rad51ap1, Ralgds, Rapsn, Rfc4, Rnaseh2b, Rrm1, Rrm2, Ryr1, S100a4,
Scart2, Scn1b, Sec24d, Serinc3, Serpina3g, Serpinb1a, Serpinb6b, Serpinb9, Ska1, Sla2, Slc15a3, Slc25a10, Slc25a53, Slc2a3, Slc52a3, Smc2, Spdl1, St14, Stmn1, Stom, Syngr3, Sytl2, Tacc3, Tasl, Tgfbi,
Tk1, Tlcd2, Tmbim1, Tmem176a, Tnf, Top2a, Tpx2, Traip, Trbv29, Trgc1, Trgc2, Trgv2, Trip13, Tspan31, Tubb6, Tyms, Uhrf1, Ulbp1, Vcl, Vim, Xcr1, Xrcc2, Zbtb16, Zbtb32, Zcchc4

Gene set: Functional Heterogeneity Il-10-Producing Bulk-Seq GSE121284 1
Study: GSE121284
